# Rapamycin_NCI-H1573

Organism: Homo sapiens
Source: Harmonizome dataset Tahoe Therapeutics Tahoe 100M Perturbation Atlas
Set type: drug perturbation
Association: gene-drug perturbation associations by differential expression of gene following drug perturbation
Measurement: gene expression by RNA-seq

Rapamycin perturbation in NCI-H1573 cell line (Tahoe Therapeutics)

Increased expression (100):
ERO1A, TXNRD1, ELL2, CYP24A1, NAMPT, SLTM, LMO7, LAMA4, LAMC2, STC1, GAPDH, EGFR, LAMB3, H1-0, TPT1, PM20D1, SPAG9, SEMA4B, NR3C1, RPS3, ERRFI1, CES1, STAT1, ATP2B1, OSMR,
FAM13A, SMAD3, AHNAK2, PGK1, BZW1, CXCL8, RICTOR, LDHA, AKAP12, ANXA2, KDM3A, CEMIP, HBP1, RAB27B, SEMA3C, NIPBL, EEF2, SOD2, ARRDC3, BMAL2, DSPP, PJA2, RALGAPA2, CDCP1, RNF213,
TES, BCAR3, DDX17, CD55, BRWD3, LANCL2, RUNX1, ITGB1, ITGA2, PPP6R3, DYNC1H1, PRRC2C, YTHDC1, GULP1, PPP1R15A, TOP1, MXI1, FNBP1L, NTN4, FTH1, PARP14, NEDD4L, HSPA5, APP, LOC112694756,
SIPA1L2, RIGI, OGA, SAMD9, NCOA7, JMJD1C, MCTP1, REL, UVRAG, BLZF1, EXOC6B, PHLDB2, BTG1, HNRNPU, RPLP0, TBC1D22A, NFKBIA, AHNAK, SEPTIN10, MYL12A, IQGAP1, EIF1, TLK1, AGO2, NAP1L1

Decreased expression (100):
- TMSB10 (thymosin beta 10)
- PTPRM (protein tyrosine phosphatase receptor type M)
- CST3 (cystatin C)
- HERC4 (HECT and RLD domain containing E3 ubiquitin protein ligase 4)
- TMTC2 (transmembrane O-mannosyltransferase targeting cadherins 2)
- PDLIM5 (PDZ and LIM domain 5)
- EFNA5 (ephrin A5)
- INTS6 (integrator complex subunit 6)
- KCNMA1 (potassium calcium-activated channel subfamily M alpha 1)
- HSP90AA1 (heat shock protein 90 alpha family class A member 1)
- SCEL (sciellin)
- PKM (pyruvate kinase M1/2)
- KRT7 (keratin 7)
- POTEF (POTE ankyrin domain family member F)
- MCL1 (MCL1 apoptosis regulator, BCL2 family member)
- GBE1 (1,4-alpha-glucan branching enzyme 1)
- SHANK2 (SH3 and multiple ankyrin repeat domains 2)
- P4HB (prolyl 4-hydroxylase subunit beta)
- CUX1 (cut like homeobox 1)
- S100A9 (S100 calcium binding protein A9)
- RPL35A (ribosomal protein L35a)
- NABP1 (nucleic acid binding protein 1)
- TMOD3 (tropomodulin 3)
- PATJ (PATJ crumbs cell polarity complex component)
- TNS3 (tensin 3)
- PDIA3 (protein disulfide isomerase family A member 3)
- ASPH (aspartate beta-hydroxylase)
- RCOR1 (REST corepressor 1)
- SEC61G (SEC61 translocon subunit gamma)
- AP1S3 (adaptor related protein complex 1 subunit sigma 3)
- AGAP1 (ArfGAP with GTPase domain, ankyrin repeat and PH domain 1)
- PHLDA1 (pleckstrin homology like domain family A member 1)
- AGR2 (anterior gradient 2, protein disulphide isomerase family member)
- S100A10 (S100 calcium binding protein A10)
- TRAF3 (TNF receptor associated factor 3)
- SCD (stearoyl-CoA desaturase)
- ANKRD12 (ankyrin repeat domain 12)
- NRIP1 (nuclear receptor interacting protein 1)
- MSN (moesin)
- CAV1 (caveolin 1)
- PFN1 (profilin 1)
- RPS6 (ribosomal protein S6)
- BIRC3 (baculoviral IAP repeat containing 3)
- RIN2 (Ras and Rab interactor 2)
- MYO1E (myosin IE)
- LIMCH1 (LIM and calponin homology domains 1)
- ACTG1 (actin gamma 1)
- KRT19 (keratin 19)
- CCND1 (cyclin D1)
- CATSPERB (catsper channel auxiliary subunit beta)
- MYO1D (myosin ID)
- S100A11 (S100 calcium binding protein A11)
- CTNNA1 (catenin alpha 1)
- AKAP13 (A-kinase anchoring protein 13)
- SPIRE1 (spire type actin nucleation factor 1)
- CCSER1 (coiled-coil serine rich protein 1)
- MAGEA4 (MAGE family member A4)
- PLS3 (plastin 3)
- ABCC3 (ATP binding cassette subfamily C member 3)
- MAML2 (mastermind like transcriptional coactivator 2)
- TAPBP (TAP binding protein)
- SLCO4A1 (solute carrier organic anion transporter family member 4A1)
- CAPZA2 (capping actin protein of muscle Z-line subunit alpha 2)
- ITGA6 (integrin subunit alpha 6)
- KRT8 (keratin 8)
- IFI27 (interferon alpha inducible protein 27)
- S100A6 (S100 calcium binding protein A6)
- ARIH1 (ariadne RBR E3 ubiquitin protein ligase 1)
- FLNB (filamin B)
- SPTSSA (serine palmitoyltransferase small subunit A)
- ZNF609 (zinc finger protein 609)
- AKR1C1 (aldo-keto reductase family 1 member C1)
- TMEM165 (transmembrane protein 165)
- MGST1 (microsomal glutathione S-transferase 1)
- CLDN7 (claudin 7)
- TBC1D8 (TBC1 domain family member 8)
- EIF4G3 (eukaryotic translation initiation factor 4 gamma 3)
- ADAM32 (ADAM metallopeptidase domain 32)
- LAMA5 (laminin subunit alpha 5)
- PABPC1 (poly(A) binding protein cytoplasmic 1)
- UGGT2 (UDP-glucose glycoprotein glucosyltransferase 2)
- GNB1 (G protein subunit beta 1)
- EGR1 (early growth response 1)
- CMIP (c-Maf inducing protein)
- HOMER1 (homer scaffold protein 1)
- CSGALNACT1 (chondroitin sulfate N-acetylgalactosaminyltransferase 1)
- ZSWIM6 (zinc finger SWIM-type containing 6)
- SLC20A2 (solute carrier family 20 member 2)
- ZCCHC7 (zinc finger CCHC-type containing 7)
- IGFBP3 (insulin like growth factor binding protein 3)
- HMGA1 (high mobility group AT-hook 1)
- ADIPOR2 (adiponectin receptor 2)
- RAP2B (RAP2B, member of RAS oncogene family)
- VEGFA (vascular endothelial growth factor A)
- TMBIM6 (transmembrane BAX inhibitor motif containing 6)
- STC2 (stanniocalcin 2)
- PTEN (phosphatase and tensin homolog)
- HM13 (histocompatibility minor 13)
- EGLN3 (egl-9 family hypoxia inducible factor 3)
- P4HA1 (prolyl 4-hydroxylase subunit alpha 1)
